bretylium tosilate-3394
Homo sapiens, Enrichr library Old CMAP

Set type: genes differentially expressed after treatment with a drug or compound
Resource: http://www.broadinstitute.org/cmap/

Up-regulated or higher (100):
GM2A, LEFTY1, WRNIP1, SYNDIG1, ZNF117, CEACAM3, RFPL2, TBXT, NR6A1, SPRR1B, TRMT44, MR1, BTF3P11, APOH, TMEM209, GRIK5, MIER2, PCDHGA8, NOX5, NUP188, OSBPL7, LCMT2, ADGRA2, MYOZ3, FHL1,
KRT16, ITGB6, XRCC4, EIF4EBP2, FXYD5, SLC6A13, MOGAT2, PLXNC1, NEURL1, NKTR, RHBDL1, USP22, LPAR3, RPH3A, MST1, PKNOX2, IQCK, TMPRSS15, CYTH4, MUC5AC, KMT2D, SLIT1, RAB40C, CERS4, ADAM22,
ITGAX, PHF20L1, RNASE2, MYL10, AKT3, RAPGEF2, IGHG1, TTLL5, TUBA4B, MRPL41, LILRA6, ATP9B, PGAP4, LOC100288640, DGKG, LTB4R, ERO1B, MT3, DAPK3, AMACR, AMPD1, SRSF7, SLC7A1, POU3F4, GAS2L1,
ACP3, MX1, CBX2, R3HDM1, ARID5A, ZC2HC1C, TPMT, YPEL1, SH3TC1, RGS12, ESS2, MVB12B, TGM2, KRT15, BLTP1, LOC171220, LRRC37BP1, CLDN1, REEP2, IL1RN, TNK2, NRF1, ITGA2B, NDOR1, DKK3

Down-regulated or lower (100):
- CNTNAP1 (contactin associated protein 1)
- ZNF428 (zinc finger protein 428)
- GPR143 (G protein-coupled receptor 143)
- ERMAP (erythroblast membrane associated protein (Scianna blood group))
- GUCY1B2 (guanylate cyclase 1 soluble subunit beta 2 (pseudogene))
- TRPC5 (transient receptor potential cation channel subfamily C member 5)
- EXD3 (exonuclease 3'-5' domain containing 3)
- SNTG1 (syntrophin gamma 1)
- GPRC5D (G protein-coupled receptor class C group 5 member D)
- SPEG (striated muscle enriched protein kinase)
- NPM3 (nucleophosmin/nucleoplasmin 3)
- ZNF8 (zinc finger protein 8)
- HAAO (3-hydroxyanthranilate 3,4-dioxygenase)
- PLTP (phospholipid transfer protein)
- EDAR (ectodysplasin A receptor)
- FBXO34 (F-box protein 34)
- SLC12A6 (solute carrier family 12 member 6)
- ETNK2 (ethanolamine kinase 2)
- FAM186A (family with sequence similarity 186 member A)
- PLA2G4C (phospholipase A2 group IVC)
- DNAH17 (dynein axonemal heavy chain 17)
- RPGR (retinitis pigmentosa GTPase regulator)
- ZNF10 (zinc finger protein 10)
- ATP7A (ATPase copper transporting alpha)
- DLK2 (delta like non-canonical Notch ligand 2)
- PTDSS2 (phosphatidylserine synthase 2)
- CIDEB (cell death inducing DFFA like effector b)
- DSCAM (DS cell adhesion molecule)
- PICK1 (protein interacting with PRKCA 1)
- CLGN (calmegin)
- ZNF280A (zinc finger protein 280A)
- CALML5 (calmodulin like 5)
- PMEL (premelanosome protein)
- MSI1 (musashi RNA binding protein 1)
- DPY19L1P1 (DPY19L1 pseudogene 1)
- FBXO2 (F-box protein 2)
- SLC22A14 (solute carrier family 22 member 14)
- LOC157562
- BICRA (BRD4 interacting chromatin remodeling complex associated protein)
- CGA (glycoprotein hormones, alpha polypeptide)
- SMARCD3 (SWI/SNF related BAF chromatin remodeling complex subunit D3)
- LOC100286937
- HYAL3 (hyaluronidase 3)
- DBF4B (DBF4B-CDC7 kinase regulatory subunit)
- EEF2KMT (eukaryotic elongation factor 2 lysine methyltransferase)
- ADGRG2 (adhesion G protein-coupled receptor G2)
- PEX26 (peroxisomal biogenesis factor 26)
- C8ORF60
- XYLT1 (xylosyltransferase 1)
- TSNAXIP1 (translin associated factor X interacting protein 1)
- OLFML2A (olfactomedin like 2A)
- LAIR2 (leukocyte associated immunoglobulin like receptor 2)
- CPA4 (carboxypeptidase A4)
- CYP4F11 (cytochrome P450 family 4 subfamily F member 11)
- BMP15 (bone morphogenetic protein 15)
- DTX2 (deltex E3 ubiquitin ligase 2)
- XAB2 (XPA binding protein 2)
- CCNT1 (cyclin T1)
- CLCF1 (cardiotrophin like cytokine factor 1)
- RNF126P1 (ring finger protein 126 pseudogene 1)
- TBX19 (T-box transcription factor 19)
- BET1L (Bet1 golgi vesicular membrane trafficking protein like)
- ELOA2 (elongin A2)
- APLP1 (amyloid beta precursor like protein 1)
- HERC5 (HECT and RLD domain containing E3 ubiquitin protein ligase 5)
- UPK2 (uroplakin 2)
- IRF2BP1 (interferon regulatory factor 2 binding protein 1)
- GIT1 (GIT ArfGAP 1)
- FSCN3 (fascin actin-bundling protein 3)
- TESMIN (testis expressed metallothionein like protein)
- DNM3 (dynamin 3)
- CCDC9 (coiled-coil domain containing 9)
- SSTR4 (somatostatin receptor 4)
- TAB1 (TGF-beta activated kinase 1 (MAP3K7) binding protein 1)
- SLC34A2 (solute carrier family 34 member 2)
- PITX2 (paired like homeodomain 2)
- HSPA1L (heat shock protein family A (Hsp70) member 1 like)
- AHNAK2 (AHNAK nucleoprotein 2)
- ACADS (acyl-CoA dehydrogenase short chain)
- TUBA3C (tubulin alpha 3c)
- ZNF137P (zinc finger protein 137, pseudogene)
- TMEM254 (transmembrane protein 254)
- COPZ2 (coat protein complex I subunit zeta 2)
- MST1R (macrophage stimulating 1 receptor)
- ZNF639 (zinc finger protein 639)
- STAB2 (stabilin 2)
- NCALD (neurocalcin delta)
- SNAPC2 (small nuclear RNA activating complex polypeptide 2)
- USB1 (U6 snRNA biogenesis phosphodiesterase 1)
- RAB40AL (RAB40A like)
- DOK5 (docking protein 5)
- TMPRSS4 (transmembrane serine protease 4)
- PLCXD1 (phosphatidylinositol specific phospholipase C X domain containing 1)
- LYPLA2P1 (LYPLA2 pseudogene 1)
- TLR5 (toll like receptor 5)
- TNFSF18 (TNF superfamily member 18)
- KPNA5 (karyopherin subunit alpha 5)
- ZNF552 (zinc finger protein 552)
- PIM2 (Pim-2 proto-oncogene, serine/threonine kinase)
- PGGHG (protein-glucosylgalactosylhydroxylysine glucosidase)
